Organism: Homo sapiens
Source: Enrichr library LINCS L1000 Chem Pert
Set type: genes differentially expressed after treatment with a drug or compound
Resource: https://clue.io/

Up-regulated or higher (31):
KDR, IL16, GUCY1B1, DNAH6, ADRA1A, IREB2, LAMP5, CD40, ACBD3, CMAS, PTK2B, NR3C2, DEPDC1, REX1BD, GFI1, FAM53B, CCHCR1, ACKR4, CDC42EP1, CASP1, GULP1, ERVMER34-1, NR3C1, RRAGA, ASPH,
ZNF821, ATXN7L1, APOA1, JADE2, ADH5, HES1

Down-regulated or lower (36):
PGAM1, CA12, ZNHIT3, ZSCAN18, RIMS2, ZSCAN5A, AMDHD2, ZSCAN2, NQO2, ASAH1, ALDH3B1, CARMIL1, TMEM230, KNG1, ZXDC, ZWINT, HLA-DRA, ZNF10, ZWILCH, DNAH9, CDC14B, ZSWIM1, APMAP, PTPN1, PPP1R14B,
IMPDH1, CDK5RAP3, ATF4, BRD3OS, CRB1, CXCR4, HHLA1, PLXDC1, ATP2A3, XBP1, MLEC

Gene list: CPC007 HA1E 24H-ncgc00183406-01-10.0
